# Hematopoietc Heterozygous Asxl1 Ki GSE114516 1

Organism: Mus musculus
Source: Enrichr library RNAseq Automatic GEO Signatures Mouse
Set type: genes differentially expressed between conditions of a GEO RNA-seq study

Up-regulated or higher (250):
Abtb3, Acsbg2, Adam19, Afap1, Ak7, Alas1, Aldh1b1, Ankrd44, Anks6, Anxa3, Arfgef3, Arhgap22, Arhgap42, Ash2l, Asns, Atrnl1, B3galnt1, B3glct, BC035044, Bcat1, Bpifc, C2, C3, Ca12, Cacna2d2,
Cald1, Camk1d, Camsap2, Carmil1, Ccnb1, Ccr5, Cd2, Cdc25a, Cdh1, Cdk5rap1, Cds1, Cebpb, Chad, Ckap4, Cnn3, Col27a1, Cotl1, Csf1r, Csf2rb, Ctsg, Cx3cr1, Cyp27a1, D630045J12Rik, D6Ertd527e, Dhodh,
Dip2c, Dnajc17, Dock1, Dpp4, Eif5a2, Emilin2, Eml4, Enpp2, Eps8, Evc, Evc2, Exo1, F13a1, F3, Fabp4, Fancb, Fosl2, Foxn2, Fyb2, Gas7, Gask1b, Gbp11, Gbp4, Gdf3, Gfod2,
Glis3, Gm10108, Gm10135, Gm10357, Gm10401, Gm12112, Gm12435, Gm14308, Gm14399, Gm18588, Gm19680, Gm26920, Gm28036, Gm2810, Gm28539, Gm29397, Gm3636, Gm7334, Gm7694, Gm8116, Gm9797, Gpr63, Gucd1, H2-Aa, H2bc24,
Hacd1, Hes1, Hey1, Hk2, Homer2, Hpse, Hs6st2, Hsd17b14, Hspa13, Hspa1a, Hyal1, Iffo2, Ifi209, Igfbp7, Igha, Ighv1-84, Ighv1-9, Ighv5-6, Ighv8-8, Igkv17-121, Igkv5-48, Igkv6-13, Igkv6-14, Igkv6-32, Igkv9-124,
Il2rb, Il7r, Irf8, Itga9, Itgam, Jchain, Kcnq5, Kctd15, Khdrbs3, Kirrel1, Kmo, Kpna2, Lamc1, Lgals1, Lif, Lmo1, Lmo7, Lpcat1, Lpgat1, Lrp1, Lrrc3, Lsm11, Ly6c2, Ly6d, Ly86,
Met, Mmp2, Mpdz, Mpeg1, Mrpl23-ps1, Ms4a3, Ms4a6c, mt-Nd3, Mtcp1, Myl4, Myzap, Mzb1, Nek6, Nfam1, Nhsl1, Nos1ap, Notch4, Nr2c2ap, Nr4a3, Nrp1, Nsg1, Nudt4, Nup43, Or1o4, Osm,
Padi2, Pagr1a, Palm, Pam16, Pcdhga8, Pcsk9, Phlda3, Pim3, Pitx2, Plaur, Plbd1, Pld4, Plekhg3, Plekhm3, Prdm8, Prickle2, Prickle4, Proser2, Ptgir, Ptgs2, Ptprf, Pusl1, Rab11fip4, Rap1gap2, Rbm12,
Rflnb, Rhd, Rnf180, Rogdi, Rpl10-ps6, Rpl13-ps6, Rps12, Rtn4r, Sdc3, Sec23b, Sel1l3, Sema4a, Serpinh1, Sh2b2, Sh3pxd2b, Slc11a2, Slpi, Sms-ps, Smyd2, Snx22, Sorl1, Spon1, Srprb, St8sia2, Steap3,
Synm, Tada2b, Tgfb2, Thbs1, Tifab, Timm17a, Tlr11, Tlr9, Tmem229b, Tpm4, Trf, Trim2, Trpm6, Tulp4, Txndc5, Uck2, Ust, Vit, Wdfy3, Yy2, Zbed4, Zdhhc14, Zfp518b, Zfp658, Zfp938

Down-regulated or lower (250):
6030498E09Rik, A630095N17Rik, Abca1, Abcg1, Agbl3, Agtr1a, Ahcyl, AI429214, Aldh1a1, Ankzf1, Arhgef28, Arl3, Armh3, Arrdc2, Asph, Atp10d, B230217C12Rik, Bbs4, BC025920, Bpifb5, Casp4, Casz1, Cavin2, Ccdc157, Ccl3,
Ccl4, Chchd2l2, Chrnb1, Cirsr, Cited2, Clca3a1, Clec1a, Clec4e, Clip3, Cnr1, Cpne1, Cxcl16, Cyp26b1, Cyp2j6, Cyp4b1, Cysltr2, Ddx4, Dennd2d, Dlec1, Dnaaf3, Dnaaf8, Dtx3, Dusp18, Dusp6, Dvl1,
Dyrk3, Efcab7, Epha1, Etv5, Fam110c, Fbxw9, Fgfr3, Filip1, Fli1, Fmo5, Gal3st4, Gbp5, Gdi1, Gdpd3, Ggnbp1, Galt, Gimap5, Gimap6, Gimap8, Glul, Gm10033, Gm10420, Gm10557, Gm10941, Gm14335,
Gm14388, Gm15459, Gm16284, Gm17771, Gm2026, Gm20479, Gm21960, Gm2606, GM26602, Gm2830, Gm28551, Gm29609, Gm37317, Gm4202, GM42742, Gm5559, Gm6189, Gm8203, Gm8752, Gm9385, Gpr31b, Gpr4, Grik5, Gsta3, Gvin2,
H1f0, H2ac18, H2ac7, Hdac5, Hgfac, Hif3a, Hmga2, Hoxa3, Hoxb3, Hoxc6, Ift122, Ighj4, Ighv1-58, Ighv1-69, Ighv12-3, Ighv14-4, Ighv9-3, Ighv9-4, Igkv1-122, Igkv10-96, Igkv2-137, Igkv3-2, Igkv4-68, Igkv6-25, Igkv8-24,
Il18, Il1r1, Iqsec2, Itsn1, Jak3, Klc3, Klhl4, Krcc1, Lat, Ldhd, Ldlr, Letm2, Lgals8, Lima1, Lin52, Lipo3, Lpar6, Mapk12, Med31, Megf8, Mnmip1, Mpl, mt-Nd4l, Mterf1a, Mtg2,
Mtpap, Muc1, Mycn, Mylip, Mypop, Mzt1, Neo1, Nfib, Nim1k, Noxa1, Nrbp2, Nrip2, Nrxn1, Nt5c3, Nwd1, Oas1b, Obsl1, Otud1, P2ry13, Paqr5, Pbx3, Pcdh7, Pcdhga1, Pcdhga4, Pcgf1,
Pcgf2, Pigl, Pira2, Plcl1, Ppp1r3f, Ppp2r3d, Prob1, Psma8, Rbm44, Rbm47, Rdh12, Rec8, Rffl, Rpl22l1, Rpp38, Rsad2, Scd4, Sema4g, Septin4, Serpinb6b, Serpinb8, Serpini1, Sgms1, Sgsm1, Slc18a1,
Slc22a17, Slc2a3, Slc2a4rg-ps, Smtnl1, Sox6, Spata6l, Spire2, Spry1, Spry2, Sqstm1, Srms, Srr, Sytl4, Tagap1, Tatdn1, Tdrd9, Thsd1, Thumpd2, Tie1, Tjp1, Tmem220, Tnfsfm13, Tnip3, Tnni3, Trim47,
Trim68, Tsc22d3, Ttc8, Unc13a, Unc80, Usp54, Vwf, Wdr19, Wrnip1, Xlr3b, Xlr4c, Xntrpc, Zbtb16, Zc3h12d, Zcchc18, Zfp119a, Zfp141, Zfp273, Zfp28, Zfp579, Zfp688, Zfp773, Zfp97, Zkscan6, Zmynd15

Study: GSE114516
